AC-95-MU00_0.01uM
Homo sapiens, Harmonizome dataset NIBR DRUG-seq U2OS MoA Box Gene Expression Profiles

Dose=0.01uM, Ranolazine, Sodium Channel Blockers targeting SCN5A, SCN9A (Novartis, 56959)

Link: https://pubchem.ncbi.nlm.nih.gov/compound/56959
Set type: drug perturbation
Association: gene-drug perturbation associations by differential expression of gene following drug perturbation
Measurement: gene expression by RNA-seq

Increased expression (11):
- SERP1 (stress associated endoplasmic reticulum protein 1)
- RNF39 (ring finger protein 39)
- PPDPF (pancreatic progenitor cell differentiation and proliferation factor)
- RPS18 (ribosomal protein S18)
- TIMM8B (translocase of inner mitochondrial membrane 8 homolog B)
- SF3B6 (splicing factor 3b subunit 6)
- CDC20 (cell division cycle 20)
- KRT18 (keratin 18)
- RPL31 (ribosomal protein L31)
- UBE2C (ubiquitin conjugating enzyme E2 C)
- RPL28 (ribosomal protein L28)

Decreased expression (10):
SEPTIN8 ADCY8 FAM53C COPS4 LBR CDC23 PI4K2A LIMK1 SLC7A6 FSTL1
